Organism: Homo sapiens
Source: Harmonizome dataset Carcinogenome Chemical Perturbation Carcinogenicity Signatures
Set type: small molecule perturbation
Association: gene-small molecule perturbation associations by differential expression of gene following small molecule perturbation
Measurement: gene expression by L1000 assay

Increased expression (63):
LCN2, UBQLN2, TBPL1, PNKP, TLR4, STIMATE, MLLT11, NOTCH1, CSK, IDE, NUDT9, ADRB2, ABCC5, DYNLT3, PEX11A, PRR15L, MELK, NFKBIA, GSTZ1, SLC35A3, WDR7, EPN2, CASC3, DDIT4, EXOSC4,
CYCS, IGHMBP2, MYBL2, GARRE1, PSMC3, SSBP2, DNMBP, ABCA6, CHN1, ZNF589, PUF60, NOSIP, IL1R2, CTSL, CDC45, ARL4A, BIRC2, TCFL5, UGT2B15, CHEK2, LAMB3, ZFP36, ALCAM, RIPOR1, STC1,
EMC9, TUBGCP4, EPHA3, P2RY14, CD40, JADE2, GATA2, CENPM, DUSP6, VASP, PIH1D1, SOX17, KIF4A

Decreased expression (67):
HSD17B11, PCNA, GNAS, B4GAT1, LDHD, IARS2, PEG10, NUP85, CDKN1B, C2CD5, YME1L1, PKIG, GDF15, KCTD2, DNAJA3, HMGCS1, TARBP1, DHRS7, TLCD3A, WASHC4, GNA11, MSMO1, GABRG2, JPT1, ERBB2,
ATP5F1C, EVPL, ITGB1BP1, CRH, WDR37, CHIT1, CDH18, DSG2, CASP8AP2, MRPL58, DPF3, FDXR, GABRA6, KIAA1614, PANK2, NAT9, RNF167, MRPS7, GABRA1, SENP6, HBZ, TMEM230, RFC2, CHEK1, PCDHB6,
PFDN1, CRNKL1, VDAC1, USP22, GGA3, IDI1, SLC1A6, HOPX, HLTF, CRBN, CYTL1, ATP6V1G2, MMP24-AS1-EDEM2, PCDHB3, SUMO4, CDK20, SNRPB2

Gene set: CRCGN011_HEPG2_24H:H19
triamcinolone 20.09 um perturbation at 24 h in HEPG2 (Carcinogenome)
